Set: Leflunomide-30 mg/kg in Corn Oil-Rat-Liver-3d
Species: Rattus norvegicus
Database: Enrichr library DrugMatrix
Set type: genes differentially expressed in rat or human cells and tissues after a compound
Resource: https://ntp.niehs.nih.gov/drugmatrix/

Up-regulated or higher (301):
RGD1563521, Tmed9, C1h11orf58, Amacr, Hacd2, Cops4, C18h18orf32, Sds, Vps29, Serpina10, Orm1, Gadd45gip1, Exosc4, Pkp2, Stat2, Cyp1a2, C4bpa, Psma4, Psmd3, Cnpy3, Rbm25l1, Cpq, RGD1565157, Atp5mc3, Trir,
Ube2z, Naxd, Ugdh, Mrpl43, Fmo3, Smad5, Atp5f1a, Immt, Msmo1, Psmd6, Echdc2, Swi5, Gsta2, Rcl1, Tmem50a, Ndufb8, Yipf5, Cisd1, Acaa1b, Emc3, Trim28, Puf60, Cela1, Klkb1, HIST1H4B,
Trappc5, Comt, Ppcs, Timm23, Ndufs7, Hcfc1r1, Hibadh, Grpel1, Sc5d, Cxcl1, Cmpk1, Fth1, Apoa1, Kdelr1, Atp6v0b, Mtarc2, Pkdcc, Aifm1, Comtd1, Rpl18, Ndufb11, Tpt1, Tle5, Lhpp, Ebpl,
Slc27a2, Churc1, Chchd3, Gstm1, Gsta3, Me1, Pcbp1, Mrpl28, Akr1c14, Pfdn5, Slc2a2, Fmo5, Col4a1, Rnf130, Atp5mc2, Ndufb7, Atp6v1f, Sult1e1, C9, Cd302, Asgr1, Gdf15, Copa, Aadac, Nsdhl, Acsl4,
Slc3a2, CES5, Pxmp2, Nit2, Sert1, Cdo1, Hmgn1, Cox14, Cib1, Slc25a20, Mtch2, Trappc6a, Eef2, Urah, Bri3, Pold4, HSD3B, Il6r, Fgb, Hsd17b2, Cavin3, Timm8a1, Psmc1, Bsg, Itih4,
Srsf3, Pbld1, Ace, Apoa5, Dmgdh, Gsr, Necap1, Hmox1, Retsat, Bckdhb, Sdhd, Ube2f, Akr1a1, Cdh17, Psme1, Sdhb, Ube2l6, Serpina3n, Hnrnpk, Jade1, Mat1a, Cops9, Dhrs1, Babam2, Naxe,
Spp2, Cdc42, Acox2, Tnf, Acp2, Slc38a3, Hrg, Acadl, Ddx1, Hspa5, Copz2, Atp5pb, Fabp2, Pigu, Mrps12, Itih3, Tspan12, Stat3, Nme2, Fads1, Mrps18b, Mrps23, Atg101, Micos10, Nedd8,
Esd, Zfp354a, Rdh11, Pfdn1, Cdv3l1, Pxmp4, Tmem205, Psmd13, Secisbp2l, Serpind1, Pgcka1, Tnfrsf9, Usp5, Hspb8, Copb2, C4bpb, Eif3g, Atp5mf, Eif2s2, Cyp1a1, Nifk, Klf9, Cmc1, Mrpl16, Ndufa3,
Plau, Gnpnat1, Lurap1l, Ppp4r3a, Gk, Mrps11, Lamtor2, Auh, Mtarc1, G6pd, Rnd2, Ube2b, Dpys, Sephs2, Mfsd2a, Rab11a, Pgam1, Mtss1, Fads2, Rab5if, Vtn, Polg2, Zeb1, UGT1A6, Herpud1,
Use1, Cyp51, Cd3d, Rnls, Pfkfb1, Plg, Vdac2, Nqo1, Mrpl14, Ctsh, Ldha, Hacl1, Srm, Ak2, SULT1C1, Scp2, Glod4, Adprs, Txn1, Nit1, Etf1, Tmem147, Stap2, Polr2c, Mpc1,
Smim14, Glul, F10, Ppp2r1b, Cp, Cfi, Sod1, Mrps7, Rbis, Guk1, Upb1, Sec22b, Mrps16, Psmb7, Tmed7, Gtf2h5, Dynll2, Phb2, Tsen34, Mcee, Cpt1a, Anapc11, Trap1, Wdr12, Cks1b,
Ndfip1, Tm9sf2, Rps10, Itpa, Gjb1, Araf, Cyb5a, Psme4, Dcxr, Decr1, Rdh7, Fam98a, Bet1, Cyp7a1, Amigo3, RGD1564906, Cyp2a2, Ndufs2, Tst, Sar1b, Mrpl32, Sub1, C1s, Prdx1, Lcat

Down-regulated or lower (299):
Aadat Abcb11 Abcc6 Acaa2 Acadm Acat1 Acly Acox1 Acsl1 Acta2 Adamtsl4 Adh1c Adi1 Adora3 Adtrp Agpat2 Agt Agxt2 Ahcy Aif1 Akr1d1 Akr7a3 Alas2 Alb Alcam
Aldh3a2 Aldh6a1 Ang Ankrd13c Apcs Apoa2 Apoc1 Apoe Arhgef19 As3mt Asic3 Atf3 Atosa Atp5mc1 Avpr1a Azgp1 Banf1 Bkgd Bmal1 Btg2 C1qa C1qb C1qc C2 C3
Ca3 Capn15 Carhsp1 Ccl6 Cd14 Cd74 Cdh1 Cept1 Chmp5 Clpx Col18a1 Copz1 Coq3 Cox7b Cpb2 Cpn1 Crat Creg1 Crem Csrp1 Ctsc Ctss Cxcl12 Cxxc5 Cyp2c11
Cyp2c22 Cyp2c6 Cyp2e1 Cyp2f4 Cyp3a18 Cyp4f6 Dab2ip Dapk1 Ddc Dgat2 Dhrs3 Dhtkd1 Diaph1 Dio1 Dnaaf9 Dnase1l3 Dynlt3 Ebp Eci3 Ehhadh Enpp3 Ephx1 Ephx2 Ethe1 Faap24
Fabp1 Fahd2a Fam91a1 Fasn Fbp1 Fbxw5 Fcna Fetub Ftcd Furin G0s2 G6pc1 Gadd45a Gamt Gbe1 Gc Gckr Gclc Gclm Gda Ghdc Glod5 Gnmt Gstt3 Gucy1b2
Hadh Hal Hao2 Hectd1 Helz2 Hhex Hmga2 Hmgcs1 Hnrnpm Hoga1 Hp Hsd17b10 Hsd17b6 Hsd3b7 Hspa8 Ibsp Igfbp3 Inhbe Insig2 Ip6k1 Irf2bpl Isca2 Isyna1 Itgb1 Kank1
Katnbl1 Kcna2 Khk Pnp Kmo Kynu Lage3 Lamp2 Litaf LOC100125365 LOC100910973 LOC120101643 Luc7l2 Manf Maob Map2k5 Mdh2 Mif Mpst Mrfap1 Mrps5 Mxd4 Myh9 Ndufb10 Nfe2l2
Nlgn2 Nme3 Nptxr Nr1h4 Nrep Nt5e Nudt7 Oaf Os9 Osgin1 Otc P4hb Pah Parp16 Paxx Pck1 Pdia4 Pecr Pemt Pgap6 Pgk1 Pgrmc1 Pigr Pklr Plec
Plpp3 Pmpca Pnrc1 Pon1 Popdc2 Ppa1 Ppdpf Ppp1r3c Prdx4 Prelid1 Prkd3 Proc Prodh1 Prodh2 Prph Pts Pttg1ip Rack1 Rarres2 Rbm39 Rbm8a Rbp1 Rdh16 Reep6 RGD1565889
Rida Rnase4 Rnf10 Rpl10 Rpl10a Rpl12 Rpl23 Rpl29 Rpl32 Rpl39 Rpl6 Rps11 Rps15 Rps17 Rps19 Rps20 Rps6 Rps7-ps20 Rrp7a RT1-Da Sdcbp Sdf2l1 Sec11a Selenof Selenop
Serf2 Serp1 Serpina3c Shmt2 Slc10a1 Slc25a30 Slc37a4 Slc40a1 Slco2b1 Slpi Sparc Spon2 Srd5a1 Srsf5 Stac3 Steap3 Stt3b Sult1a1 Suox Tacr1 Tagln2 Tbca Tcp1 Tent2 Tfrc
Tgm2 Tgoln2 Tmcc2 Tmed10 Tmed2 Tmem14c Tmem150a Tmem176a Tollip Tram1 Tsc22d1 Tubb4b Tyrobp Ugp2 Vegfa Vkorc1 Vps25 Vps51 Wbp1l Ybx3 Yipf1 Zfp36 Zfp36l1 Znrf1
